# gata1_15860665_megakaryocytes_lof_mouse_gpl1261_gds1245

Organism: Mus musculus (genes given as human orthologs)
Source: Harmonizome dataset GEO Signatures of Differentially Expressed Genes for Transcription Factor Perturbations
Set type: transcription factor perturbation
Association: gene-transcription factor associations by differential expression of gene following perturbation of transcription factor
Measurement: gene expression by microarray

Increased expression (1638):
HSPA1B, SLAMF1, F5, GSTA5, S100A11, PDCD4, TNFSF14, TGFB1I1, SDF2L1, LPL, APOBR, MTSS1, GRAMD1C, CTSZ, UBALD2, RNASEH2C, SLC14A1, LMNA, DNAJB2, RIOK3, LGALS1, HJV, C1QB, SH3BGRL2, LASP1,
ISG20, CD44, TSTD3P, MDGA1, RASGRP2, F10, IFIT1, ASB1, CAPN2, PSPH, IRGM, PLAAT3, HBG2, PRRT4, GSTT1, PYCR1, ASAP1, GHITM, CTSS, DAB2, SLC14A2, ACKR1, FCGR2B, GATA1, CEACAM1,
ITGAL, NACC2, HMCES, ASAP2, TMCC2, NCK2, MRTFA, NQO2, CSF1R, SERPINI1, LGALSL, SARDH, ST3GAL1, NFKBIA, C1GALT1, KCNF1, SSX2IP, MAPRE2, TUBA4A, SCAMP2, FLNA, RNF114, CRACDL, RHOQ, EPOR,
STAT1, ECM1, MED12L, EGLN3, CNN2, ZBTB44, DSTN, NAPSA, RASA2, CHST12, MAN1A1, ABHD2, NPY, RBPMS, ACTN1, ATP2C1, TWF1, GID4, IFT74, GDA, GVINP1, GBP6, SYTL4, RELN, B3GNT2,
CKB, PROS1, NOP56, CYB5R1, ENDOD1, TUBB1, DAAM1, GBP2, TGFBI, ALOX12, ALDOC, MFSD6, MS4A6A, AMD1, CD151, TMEM41B, RSAD2, SNRPB, TMED10, SLCO2B1, NIPAL3, CLK2, GLRX, SPTA1, HBEGF,
TDG, RASA3, NHERF1, PRKG1, GSKIP, NIPA1, MAX, STK38L, MPEG1, CLEC4G, TTLL11, SLC20A2, LCP1, RBX1, MARCHF2, RNF19B, APEX1, IQCJ-SCHIP1, CD28, TOMM5, DUSP14, SLC16A10, SRRM2, S100A8, GYPA,
CST3, DAPK1, MMD, ANKRD28, CAPN3, TFRC, WDR1, NRIP1, BNIP3, GSTA2, RNF141, TENT5C, P2RY12, SLC6A4, IFIT2, GCNT1, COL18A1, PNP, DRAM2, HSP90AA1, SAMSN1, SCD5, GALNT2, NNT, THBS1,
ADRA2A, OTUD7B, SPRY1, FKBP1A, SLC7A1, COTL1, SPN, S100A9, SS18, SNCA, ACADM, GNAZ, SELENOW, LIPA, FAM78A, CDS2, NDRG4, ECE1, RILPL1, RPL15, ADAM8, MKRN1, SAMHD1, TNFAIP2, LILRB3,
SOCS3, DUSP1, CD55, TM7SF3, CYBB, PGM2L1, MTF1, USE1, MEST, GALC, IKZF2, DUSP10, ELAVL2, GPCPD1, SLAIN2, LEPROTL1, C3AR1, TESC, ABCG2, MTMR9, CD84, SMOX, RGS1, GRINA, EBI3,
GADD45G, PTGIR, CSF2RB, PDCL3, BAG1, SPECC1, SHMT2, MSRB1, DBI, SLMAP, P2RY1, IGF1, ZNF292, EMC6, SOD1, STOM, SNX30, MTMR14, HSD3B1, SLC9A6, CCNJL, TRAF5, SNHG1, DNAJB4, DNAAF5,
MYCT1, SRSF6, ZSWIM6, ADGRL2, RHBDD2, UBE4B, SIRPA, CD36, PMP22, GBP7, RFK, RNF125, MS4A7, SGPL1, GP1BB, GYPC, RBM18, MIOS, MRC1, ABHD12, MGST1, CLCN3, RPL13A, ARID3B, CD93,
CPA3, GP1BA, RNF11, CADM1, MNDA, ATOSB, TIMP3, SLC25A36, ANXA2, PTPRJ, ACAP1, CPEB4, IL10RA, SUCO, PSMD6, SRP19, VWF, CNST, BACH2, RIPK3, STON2, RCC2, ZFP36, SLC9A1, E2F2,
DKC1, CDC42EP5, OPTN, TSPAN9, CMA1, PIAS3, CREBZF, SHMT1, OXCT1, GADD45B, MPP1, SLC30A1, NCF1, IARS1, ALKBH5, BTNL9, CERS4, CAVIN2, AHNAK, IGF1R, H2AZ2, TUBB3, SAMD9L, JAK2, MICU1,
MYL9, PLP2, NOC4L, PDLIM7, EXOC3L2, RNF144B, BEND3, PPP1R15A, HSPA9, IL6ST, FRMD4B, SYNGR1, TRIM27, PLOD2, ZNF318, FBXO9, HHEX, ARAP2, PID1, USP40, HSPH1, PLEKHO2, UBE2O, MAVS, NRP1,
ME1, GAS2L1, LSS, KSR1, DAP, TMEM106A, TYROBP, MTAP, CTH, GM2A, HNRNPA1, S100A4, PUM2, UBA7, PDIA3, UBE2H, ACOT7, IFI35, ERO1A, ZNF445, HMGA2, YIF1B, MAST2, VASH1, SPTB,
SMIM5, EIF4A1, ZWINT, SCD, PRUNE1, MMRN1, PECAM1, MAD2L1BP, IL1B, MED22, MAT2A, ISG15, SMC5, SERINC3, SREBF1, URI1, ITSN2, DCAF4, GNA13, SCPEP1, LAMP2, SLC38A10, SDC2, TREML2, PLXNB3,
MCM7, IRAK2, JUNB, WIPF1, FIBP, TMEM9B, XAF1, ADCY6, NLK, RAD21, CHAC1, MSR1, ZMYND11, NGDN, CA8, RIGI, CD53, CDC42EP3, ZCCHC3, TAPBP, NAGA, HOMER2, PTGER2, TWSG1, NUSAP1,
RHOB, TALDO1, IRF2BP2, PARVB, FBL, FOS, FAM120C, TGFBR1, CD226, GRAMD4, TOR1AIP1, NLRP6, SNX10, CDK17, FBXO2, TNFRSF13B, CYP4V2, SOCS7, RELCH, FOSB, DNAJC9, PPM1E, TRMT1, LUC7L2, LTBP1,
PENK, ZFAND4, ATP13A4, MOB3A, ENG, NPC1, HIRA, SERINC2, RCOR2, ARHGAP9, RMND5A, RIOX1, S100A10, BPTF, TACC2, FBXO5, PIM2, C1QC, MID1, DNAJC3, DKK1, RPA1, PTGS1, EHBP1L1, IFIT3,
ANXA1, SERPINB6, PPP6C, ARMCX1, NPEPPS, TAOK3, TRIM35, CSF2RBP1, NEDD4, QARS, TSPAN2, THEMIS2, SDC3, GPR137B, SCARB1, F11R, DDT, RPIA, FADS3, CUEDC1, RAP2C, TMSB10, GRN, RDH11, RBBP7,
NINJ1, MAP7D1, PAFAH2, BLVRB, CORO1A, GRB10, BMP2K, STX11, MICU2, AHI1, CTSH, LPXN, RP2, MARCKS, CCNB1, PLEKHA2, PPAT, NUDT4, RPA2, LGALS3BP, SQLE, ANGPT1, MAGEE1, SEC14L2, HSPA1A,
FBXW8, DOCK5, SMIM14, RPS24, MFNG, CNOT6L, PROKR1, ELF2, FAABTP, ADD3, MBOAT7, RASGRF2, SYCE2, RAP1GAP2, CYP2B6, CYP4F2, LAPTM5, USP18, DTX3L, AMOTL2, DENND2D, RAB5C, ARHGAP31, NOP10, HYCC1,
CXCR4, CTNNA1, MYLK, MFF, PPM1J, CSTF2T, CRLF3, KCMF1, SPHK1, CCR1, EDA2R, FBXO33, ANXA4, CAP1, RASAL3, IDS, ESAM, RTCB, SPRY2, LCN2, SRF, TPGS2, IDH3G, CPSF6, NARF,
NOMO1, MEGF10, ARPP19, FNTA, EMB, EIF3E, UBASH3B, ALDH9A1, LRRC59, CALM1, SYT13, YPEL2, CAPG, ILK, SHTN1, PNISR, OPA1, VAMP5, KBTBD7, ARRDC3, ZNF22, CDC42EP2, NAP1L1, CDK6, ARHGEF7,
NCOA1, FLII, PRICKLE1, NUCB1, PPT1, ZNRD2, DNAJC10, TEC, ELP3, PALS1, CMAHP, SMARCC2, SLC68A1, CYB561A3, WDR43, CST7, SELENOP, APP, TAX1BP1, TDRD3, CMTM7, GCSAM, PAN3, HTATSF1, EIF1AX,
PITPNM1, TOR1AIP2, SSRP1, GADD45A, SPIN1, TCERG1, ITGB1, NCOR1, ZZZ3, ZBTB14, TSPAN3, TBXAS1, RESF1, PLD3, MYO5A, SMPD1, PARP9, PHKA2, HNRNPF, KLF6, HSPA13, SLC19A1, ABHD16A, SNAP29, NUCLEOLIN,
PPP2R5A, SLC37A2, DDX1, HMGCS1, SIN3B, PTTG1IP, MAP2K5, RPGRIP1, OGT, VPS35, CYFIP1, WDFY1, MXD1, GPNMB, MMP19, CYB5A, NAA50, RNF19A, CSTF3, CABLES2, GCLC, ICA1, TARDBP, HIGD2A, LSM11,
CHPF, SND1, PEAK1, ID3, DDX17, BZW1, ANXA7, KLF7, PRUNE2, ZNF280C, PLXNC1, RAPGEF6, CPT2, HSPD1, DERL2, CMSS1, HACD4, GFOD1, STARD8, PRDX5, TSPO, PLA2G12A, PHETA2, RAB30, MRPL34,
SLC1A5, DTL, MFGE8, POLR1F, SINHCAF, NOAZFP, SEC22B, PSTPIP2, ARMCX3, CALD1, ST3GAL2, CNNM4, PTPN1, TRAPPC2, HNRNPA0, APOE, TRIOBP, RGS10, UBAP2, DPYSL2, GATA2, LYPD1, PHLDA3, ALAD, PARP14,
CCT6A, C1QBP, TGM2, SLC45A4, IGF2R, CRELD2, DDIT3, MARCHF8, HPS4, PTP4A2, GBX2, ACTN4, CDCA4, TMED3, PFKFB4, MEF2D, RTN4, PPP1R3D, CDCA2, BLMH, PDGFB, CACNA1C, ARHGAP28, MED16, PYGL,
RBCK1, PCYT1A, ATOX1, BCL2L11, RFTN1, RDX, HNRNPR, IFI16, SERPINE1, XPNPEP1, HNRNPDL, GDI1, TRIB3, LPIN2, CKLF, PBX1, PTRH2, MANF, RNF10, SLC36A1, SLC18A2, EIF4H, STAM2, PRKCE, PSMG4,
SRI, DRAXIN, ATAD3A, MBP, AIF1, WTAP, USP46, TUBA1A, WDR44, NAT10, TBC1D15, PCGF6, EVI2A, MYB, ZFX, PLTP, MAU2, EXOC6, YTHDF1, TMEM140, RAN, DUSP23, SLC7A3, PBX3, ANKRD17,
PDLIM5, MIR142, RUNX3, CD52, IL3RA, ST3GAL6, PTK2B, DNM1L, ALDH18A1, PCYT1B, SLC2A1, RNF145, KDM5A, YY1, TXLNA, EIF4ENIF1, FBXL20, REST, EIF3G, MPO, ETNK1, BCL7A, TFPI, ACTR1A, UBE2J1,
CAMKK1, DNLZ, MOV10, TUBA8, IGFBP7, GRPEL2, TPSB2, YDJC, NFKBIZ, CCDC177, PPP1R2, LGMN, BST2, RAB21, CCT4, FCGR1A, SELENOS, BRIX1, HERC1, ZNF281, TOMM34, RIT1, RRP1, PRDX6, TTLL1,
PA2G4, SLC7A6, CLIC4, ATP6V0D2, CDC25A, MMP12, NUDT19, TUBB4B, COX6B2, CA13, MAGED2, USO1, EIF5, CCL3, BCKDHA, RBM25, HIPK2, SC5D, CCDC50, MYCN, DEGS1, EFHD2, CD300C, RPL7L1, MAPK6,
STX7, SLCO4A1, TTC14, PSAP, RP9, ZNF608, CLEC14A, B4GALNT1, LTB4R, DNAJA1, UGT1A1, RMC1, HACD1, SMTN, ZHX1, DLG2, MMP8, UBE2D3, C11orf87, IL18RAP, NFKBIB, PCM1, CD5L, FBXO30, ANKRD35,
LCP2, STRBP, NPRL3, LY6E, RCAN3, USP4, GNG10, FAT1, EIF4G1, OR11H4, GBA1, ARPP21, ADGRE1, SEMA4B, XIST, SUB1, RPS27L, STAT3, SLC38A1, SNHG12, KMT2B, ARHGAP29, RPS18, ARHGEF4, SEC13,
CTDSPL, PHF3, RARS1, CSNK2A1, ST6GALNAC4, SH2B3, TOMM70, SELENOT, KALRN, ISCA1, KLHL18, FLVCR1, CKS1B, TARBP2, SLC6A9, REXO2, TUBB2B, CPSF2, DNTTIP2, TIMCC, CDK1, VLDLR, NSDHL, RGP1, CNDP2,
QKI, CLEC4D, ADIPOR2, GLTP, CREG1, CTBP2, FAM20C, CCDC157, MALAT1, ETFBKMT, OSBPL1A, ITPR1, MSH6, CAMLG, CERK, PTP4A3, G6PD, SCAMP5, RAB22A, EIF2AK1, SLC25A37, HPGD, CEPT1, EBP, PALLD,
SRGAP2, FDFT1, CSK, SLC40A1, MYH6, PDS5B, KBTBD2, C3, DGKA, PLCB1, PIP5K1A, COPS7A, CDA, FLT1, ORC6, CSNK1E, IFI27L1, ADCY5, MFSD2B, GMPPB, SYT11, SLC25A39, TTC9C, DDX24, IDH3B,
HSP90B1, SLC44A2, RRAGA, BID, RAB37, PHB2, MATK, ANP32A, LTO1, SLC25A51, PHGDH, TMOD3, COMMD9, CD68, SLC25A11, DHX32, GMFG, SFXN1, SH2B2, HECTD1, PRDX2, RABGAP1L, NIBAN2, PDLIM1, CDT1,
PGAM5, BTG1, RPE, PRRC2C, USP1, TFDP1, MAP4K1, NSF, NCKAP1, ANXA5, TNPO2, PPP4C, MTHFR, MFAP3, ASPH, MYL12B, UFM1, ALDH1L1, HIVEP1, GPX4, SRSF11, AEBP2, LARP1, INSR, MARCHF3,
CAMK2G, LAT2, TSPAN4, SNX5, P3H2, RIN3, FERMT3, PRR5L, RAB7B, PMVK, ADO, PLD4, PIK3CG, CDK4, CTNNAL1, SRC, ARHGAP18, SEPHS1, SLC44A1, CXCL10, PAG1, CXCL2, CDC42SE2, PIK3R3, PEPD,
STXBP1, PPBP, TSPAN6, DCPS, PRKCA, DDX6, GLMP, YKT6, MIGA2, CLEC4E, DCUN1D2, SRXN1, KGD4, TMPO, TRAF3IP3, UGCG, PARP12, PARM1, ZNF526, PAFAH1B1, MCM3AP, MYO1F, SGTA, H2BC4, NTAN1,
ADIPOR1, RIF1, GPRC5A, NBEA, GPR137, WWP1, TPM1, RNF2, ACOT9, PSME2, ADPRH, KDSR, KLHDC2, SMYD2, EXOSC2, TMEM158, EDEM1, BCAP29, BAK1, FKBP5, POLR1C, ERLEC1, CITED2, CRIM1, NIP7,
SEMA6D, GATAD2A, DDI2, POLR1D, ATP6V1A, CTSB, CASS4, FRMD4A, TAP2, SYVN1, BTBD1, GPAM, ABHD5, SNRNP25, LRP1, NOP58, CSTB, SGMS1, GMDS, HSDL1, PSRC1, SRD5A3, CINP, PEX6, DOCK10,
PARD3B, CXCL16, NAV1, UBE2A, CLEC6A, FAM13B, ITGAM, RBM34, TMEM40, PLP1, PPTC7, IRAG1, POLR1B, EHD1, CDV3, SHISA5, HPF1, H2BC9, TNFAIP3, ARF3, KANSL2, MAPK1, TAF1D, SELP, SLPI,
SOX12, IMP4, UQCC5, DNAJC2, POLR2B, PYHIN1, PDZK1IP1, CDHR4, AP5S1, CD48, TMEM208, SDE2, DNPEP, SYPL1, IKZF1, TP53, HMGN3, EIF2B2, AGPAT2, SPTY2D1, KLC1, EYA2, PGAP2, CCND1, RNF4,
SACK1G, IDH1, F2RL3, MYADM, GP6, RAB40C, LDLR, GDE1, VPS25, ABHD15, PTGR2, BCAS3, BKGD, SF3A3, GFER, EEF1E1, RSPO3, CPE, INTS5, CASP6, CDC50A, LRRC71, TSPAN7, CHD1, SLC31A1,
DNAJA3, MLEC, PKD2, NDUFA6, RPN1, HK3, SLC7A2, RNF20, CLCA2, VWA5A, LONP2, KIF1B, RBBP4, KTI12, SLC48A1, LAMTOR2, C19orf38, DPP7, YWHAB, RPS7, PPP1R12A, JARID2, SMAD3, RNF13, PI4KA,
ANKRD11, STARD4, YWHAZ, NUDT16L1, EIF5B, SYNCRIP, NPAS2, PUS7, FKRP, PIM1, ASF1B, SSR1, SLC43A2, TRIM11, LIMD1, KIF2A, GSE1, MOB2, TMEM127, CNOT2, VMP1, LYN, DNASE1L1, UBR2, SPINT2,
AFTPH, GNG12, PI4K2B, TGIF2, TRIM26, NAGLU, SDCBP, CHST11, HDC, UBAC1, SF3A2, CFAP119, IL10RB, VAMP2, DOCK8, BCOR, EPSTI1, NABP1, PRKAA2, HDDC2, TUG1, TDRD7, RAB11B, VASP, ADCY9,
PXDC1, CD96, CD300A, CD1D, CTTN, MYLK3, PPP5C, NCEH1, HMGXB3, SNAP23, RBM4, RRM1, SLK, CHCHD10, BCL2L1, IMP3, TRIM21, CTSL, BRD1, GBA2, PHIP, TRIM5, MAF, NUP54, CYTIP,
ELAVL1, HSPA4, PNN, SLC15A3, CCM2L, EIF4B, CFP, MAGT1, CLN6, EMILIN2, POLD4, TIE1, DRC8, ASNS, DEPDC1B, RUMY1, CCDC88A, PLEKHG5, HDAC5, OSTF1, RALGPS2, GPC4, ANKIB1, ZC3HAV1, ADSS2,
HNRNPAB, IPO11, VMA12, DSP, TEK, PPFIA1, RNF115, DDX46, GAS5, MEIS1, FUS, ARHGAP15, NEDD4L, TNS1, CLU, STXBP3, BZW2, PTPRN, S100A6, H1-0, SMARCE1, WDR26, IWS1, NCOA3, FRYL,
TRIM59, BOD1L1, CARD19, PRKAB2, MTMR6, EFTUD2, DNAH11, ZC3H4, PLA2G10, EHD4, PDIK1L, XPO7, CMPK2, NUFIP1, AP1B1, CAPZA2, PGM1, TCOF1, PABPN1, BCAR1, RNH1, WASHC1, GPX1, TRAPPC5, INTS13,
LRRC75A, UBE2F, MGST3, SEH1L, SP1, NRDE2, FLOT1, STK38, ANKRD44, LPCAT3, PFAS, ATXN10, HCK, ZMIZ1, AXL, TFCP2, KAT2A, ARPC5, RAD18, SEL1L, CD14, SLC4A2, LGALS3, MEF2A, MCUB,
ADD1, FZD3, AP2A2, PURB, CDKN1A, EVI2B, NCBP3, KHSRP, GREB1, SLC22A23, ATP7A, MYBBP1A, WDPCP, ARFRP1, VIM, IPO5, HDLBP, GOLM2, ITGB2, SLC25A33, SKI, ARHGAP1, TPI1, RORA, STRADB,
HIRIP3, SMARCC1, DTWD1, IL7R, NECAP2, RTN3, PINK1, OTULIN, DEPDC5, RAP2B, BEX1, ACTR3B, MIR17HG, SELENOK, CDC40, KLF9, NFX1, KAT7, NAA40, FCHSD1, RICTOR, DHRS7B, ARRB2, EMC1, ATF5,
ZEB2, DIPK2A, RBPJ, IL1RN, TAC4, FABP4, SOS1, ICAM1, MFSD11, NFATC1, SYTL2, ALYREF, RGS2, KIF21B, EXOC4, MAPK8, PDE6D, DUSP11, SMAP1, MYC, ATP6V1C1, BPNT2, SNHG4, TM7SF2, JAG2,
HELZ2, ATF3, AP2M1, DPCD, KHDC4, SLFN12L, GBP3, PPAN, USP32, TRIM6-TRIM34, MINDY3, APPL2, SLC19A2, CORO1C, ANAPC15, GCNT2, RRP1B, SYNJ2BP, UBE2C, PCNP, GCHFR, SCYL3, SIGIRR, EPRS1, LAYN,
TMX1, ZNF24, PCK2, PPP1R16B, TSLIG3B, MRPL30, SMC1A, PDK1, ABCC5, APOL2, STAT2, ELF1, TMED7, GBE1, SAMD14, HEXB, SLC9A9, APLP2, SLC25A24, NIFK, PUM1, HMOX1, ATP6V1B2, YIPF5, RASGEF1B,
KRR1, DPT, CLNS1A, COMMD8, GASK1B, RFX7, CISH, MYO10, B4GALT1, AFP, XTBD1, SHANK3, MPC1, CEP43, TMEM131L, SURF1, SETD7, SUCLG2, DHX29, ZC3H7B, SNU13, TMEM167A, PXN, RPS6KA5, G3BP1,
FRK, GEMIN6, TAF13, SVBP, MTDH, PPIL3, CYP11A1, GRK5, PDGFRA, AHCY, VEGFC, NAPA, SERBP1, ARHGEF17, MAP7D2, MTUS2, CBX1, KANSL1, HCLS1, RNF169, OAS1, RSL1D1, INSIG1, TSSC4, ANP32E,
BEND4, LONRF3, RBBP6, MIER1, GLS, WBP1, ALCAM, MAN2B1, ECI2, EPN2, CNPPD1, CEBPA, PLK4, NOS1AP, RIPOR3, IQCF5, PCGF5, ATM, KRIT1, SNX6, GYG1, CCND2, PDAP1, NONO, AKR1B1,
EIF3M, PRMT2, IRF7, MACROD1, PRKACB, PODXL, METTL13, SARS1, ATOSA, TOMM20, KMT2C, REEP3, SMIM3

Study: GDS1245
Link: http://www.ncbi.nlm.nih.gov/geo/query/acc.cgi?acc=GDS1245
